PTEN (DataSet_01_302)
Homo sapiens, KnockTF

Method: differential expression after knockdown or knockout of a transcription factor or cofactor; direction is not given

Most changed genes, in the source's order (500):
UMODL1, FGR, DUOX2, KRT40, GLP2R, TCEAL7, CCDC102B, CTAGE11P, CHRNA9, ATXN3L, SLC4A10, NECAB1, CFAP97D1, MS4A5, CNTN3, HYAL6P, HFM1, KRTAP3-2, SEMG1, TSHB, LOC100130331, PRORSD1P, MYO1A, LOC400891, ELANE,
COLCA1, TEX55, DEFB129, RNASE2CP, MGC2889, LOC441454, NEUROG1, GAPDHS, GADD45G, EXD1, P2RX7, H4C13, ENPP6, CD3D, CNPY1, BMP10, GPR84, NCAN, CPB2, ACSBG2, EMX2, C14orf39, DKK4, UROC1, HTRA4,
DGKI, PLGLB2, PGAM2, GSC2, MT3, COXFA4L2, SERPINA10, CPN2, HOXB2, ZNF354B, CCDC190, ALDH3A1, LOC728392, CALHM4, RALYL, TTC29, DNAJC5G, TBC1D21, LRRC34, CDH20, CBLN3, KCNK12, SOSTDC1, CAGE1, KRT37,
CFAP90, FCRLA, PLCZ1, ZNF613, RFTN1, PLA2G4D, CLEC1B, FXYD6, PLEKHG7, DSG1, CDC42EP5, TSPOAP1, ITIH3, KLRC4, NTRK1, TUBB2B, LOC285593, MIOX, DMP1, NR2E1, DLL4, NKAPL, TOP1P2, CYP11A1, DEGS2,
CCR5, CNFN, OSR1, SLC16A9, ADAM2, TCF7L1, EPB41L3, BBOX1, ETV2, TEX56P, GPA33, PTEN, GPRC6A, UNC5D, TRIM58, SLC12A5, KRT5, DDI1, MYOT, TRIML2, SLC25A31, IP6K3, SLC47A1, SELENOP, RAPGEF4,
MIR622, MBL2, ADGRG7, FGF21, FCGR1A, KRT35, SCGB1A1, PDILT, DTHD1, ABCG5, PXDNL, RAMP2, SNAI3, EPHX3, TM4SF20, NOG, ACOT12, ACSM2A, SLC30A10, BTF3P11, TSPAN7, IFNE, NR3C2, ACY1, SLAMF8,
ADHFE1, KRTAP4-3, ADGRL4, TBX22, ABCA6, CYP4F22, IQCF3, PYGM, SLC26A4, FLJ39080, OR2F1, CAV3, TREML1, PLPPR1, ARHGEF38, IDI2, SGIP1, ASPA, MS4A14, CCR3, TEKT1, BTBD17, TSPYL6, DCAF12L2, COL28A1,
AMBP, ADAMTSL5, RRN3P2, TAS2R38, ATXN7L2, SDR9C7, GADL1, PLAC8, TPTE, RAET1E, ANO3, TSSK4, PRSS54, ANXA13, PRKAR2B, TTYH1, GRK1, ANKFN1, KRTAP1-1, AKR1C4, TMEM121B, CDHR3, NRSN1, NPTX2, B3GAT1,
OR2C3, HAO1, ITLN1, AZU1, SPEM2, RPL3L, TDRD6, GCGR, TMEM71, INSM2, H3C1, ZP1, SCUBE1, CECR7, ARHGAP36, FNDC1, VPREB1, SLITRK3, SORCS3, CABP2, IL21, ZNF469, TEC, FAS-AS1, KCNIP1,
KCND2, MYH6, GRK7, CHRM1, MYPN, HPCAL4, WNT7A, NOMO3, TTPA, IL33, PRG3, PRTN3, KRT23, GIMAP4, HSH2D, AJM1, CRCT1, LHCGR, H2BC3, KRT13, SPNS3, POPDC2, GRIP2, CA10, PRDM9,
IL27, CCNP, PEG3-AS1, ADH1C, AADAC, TSPAN11, LOC200772, APLN, KCNK9, CAPZA3, FAM131B, ZNF423, MIA, DNASE1L2, TGM7, HYMAI, NRG3, KRTAP4-11, LOC100133461, S100B, OLFML3, LY6G6E, ZNF385D, SYCN, PCDHGA10,
PROZ, PTPRT, ZNF705G, OR51E2, PACSIN1, HOXD11, TMEM26, GML, CTSW, ATP8B4, IPO11, SACK1B, RFPL1S, MYH3, PRSS50, TMEM179, UMODL1-AS1, GPR55, CELP, IFNG, DIO1, NLRP14, CHRND, CFAP47, MINAR1,
HEMGN, P2RY1, DSCR10, DERL3, PCDHGC5, CNTD1, GIP, SCGN, CYP2A13, PARP15, TMC1, FBXO27, PTTG2, MT4, NKX2-5, RGS8, HTR2B, ITGAM, DNAAF8, FSD2, PCDHA10, MYCT1, CYLC2, FAR2, KIF17,
TAAR1, H1-6, KCNJ8, FGF19, KCNAB3, MGC15885, HORMAD2, MRPL45P2, ISM2, CD300LF, ORM1, MCF2L2, GUSBP1, TMEM63C, SLC17A1, SIM2, LMX1A, HBM, CA6, KIAA0319, TSTD2, POTEM, TMEM119, P2RX6, TGFB3,
CDH17, GOLGA6L6, ANKRD34C, MLANA, JAM2, H3C11, GPC3, FXYD7, UBE2QL1, ZNF429, CEACAM8, PLPPR4, DDX4, IL36R, CALCR, DIRC1, SLC7A10, FCAMR, CSRP3, INHBB, GK2, TMEM150B, MLXIPL, TMPRSS11B, ITPKA,
SPATA12, ZBP1, GAPT, LDHAL6B, LUM, ZPBP, PCDHGB7, MEP1B, SIX6, CCN5, SYN3, IBSP, ZNF417, TLR10, EPHB6, TNFSF18, ANKRD30A, KCNJ4, SLC6A1, ZNF488, KIF21B, NLRC4, MSMB, CSH1, SSTR5,
CPAMD8, SPATA8, CACNA2D3, ISLR, KCNH7, ZNF132, LOC340017, DOK2, CD37, CCDC83, LOC285768, NXNL2, CACNA1F, MRAP2, TMEM270, TGFB1I1, DIO3, OPRM1, KRT12, RASGEF1B, CCDC106, TNN, DYDC1, CTCFL, SNORA17B,
KCNC1, CASS4, SEPTIN3, LHFPL3, RPS8, LOC100272217, LRRN4CL, ST8SIA2, TREM2, TRIML1, H2BC17, CCDC81, NPBWR2, SNX31, RAB40A, ZNF541, MEOX2, ONECUT3, LYVE1, SPOCK2, ALX3, FAM99B, GRM5, CCT8L2, GASK1B,
GBX2, CELA1, MGP, XKR7, TSKS, CAPSL, GLI1, GYPC, COL6A5, CALCB, CIMAP1D, CLIC3, IL2, KRTAP5-2, LRTM2, KCNN2, PF4, NEUROD6, VWA5B2, ONECUT1, LOC286114, PPBP, CD2, RHO, KIRREL2,
FSHR, GRK4, MS4A12, TMEM47, TXLNB, SLC35F1, HLX, DHRS7C, LRRTM4, C11orf87, GLOD5, CIMIP1, ADGRB2, LALBA, KRT77, PCDH18, PON3, ATP6V0A4, SPARCL1, LOC100270804, KLF17, OSGIN1, CRYBA4, IGSF11, RFPL1
